Organism: Homo sapiens
Source: Enrichr library LINCS L1000 Chem Pert
Set type: genes differentially expressed after treatment with a drug or compound
Resource: https://clue.io/

Up-regulated or higher (43):
- ACOX1 (acyl-CoA oxidase 1)
- ALDH1A3 (aldehyde dehydrogenase 1 family member A3)
- ASS1 (argininosuccinate synthase 1)
- ATP5MJ (ATP synthase membrane subunit j)
- ATXN2L (ataxin 2 like)
- CALHM2 (calcium homeostasis modulator family member 2)
- CAMK2B (calcium/calmodulin dependent protein kinase II beta)
- CAPN9 (calpain 9)
- CCND2 (cyclin D2)
- CHML (CHM like Rab escort protein)
- CLTA (clathrin light chain A)
- CNOT8 (CCR4-NOT transcription complex subunit 8)
- COX7C (cytochrome c oxidase subunit 7C)
- CPA2 (carboxypeptidase A2)
- CTAGE11P (CTAGE family member 11, pseudogene)
- DECR2 (2,4-dienoyl-CoA reductase 2)
- DR1 (down-regulator of transcription 1)
- DRD1 (dopamine receptor D1)
- FGFR3 (fibroblast growth factor receptor 3)
- GPRASP3 (G protein-coupled receptor associated sorting protein family member 3)
- ITGA2B (integrin subunit alpha 2b)
- ITGB2 (integrin subunit beta 2)
- ITGB4 (integrin subunit beta 4)
- ITPR1 (inositol 1,4,5-trisphosphate receptor type 1)
- KLHL28 (kelch like family member 28)
- LHCGR (luteinizing hormone/choriogonadotropin receptor)
- LOC100170939
- METTL4 (methyltransferase 4, N6-adenosine)
- NOC2L (NOC2 like nucleolar associated transcriptional repressor)
- NOX1 (NADPH oxidase 1)
- NPAS2 (neuronal PAS domain protein 2)
- NR3C1 (nuclear receptor subfamily 3 group C member 1)
- NR3C2 (nuclear receptor subfamily 3 group C member 2)
- P2RX5 (purinergic receptor P2X 5)
- PPP2R5D (protein phosphatase 2 regulatory subunit B'delta)
- PSORS1C2 (psoriasis susceptibility 1 candidate 2)
- RPAP1 (RNA polymerase II associated protein 1)
- SRCAP (Snf2 related CREBBP activator protein)
- TMEM230 (transmembrane protein 230)
- VHL (von Hippel-Lindau tumor suppressor)
- WASHC3 (WASH complex subunit 3)
- ZBTB24 (zinc finger and BTB domain containing 24)
- ZNHIT6 (zinc finger HIT-type containing 6)

Down-regulated or lower (75):
ABCF1, ADAM11, ADORA1, ADSL, ANXA11, ANXA5, AOC4P, ARHGAP44, ARSB, ATF1, B4GALT1, BCAN, BHMT, CALCA, CAMK1G, CASKIN2, CASP3, CCNT2, CD81, CDK6, CHI3L1, CLN3, COL9A2, COPS7A, CREB1,
CTF1, CTRL, CYLD, DAXX, DENND1C, DEPDC5, DGKG, DMAC2L, DMP1, DYRK1B, EDNRB, EED, EGFR, ELAC1, ESR1, FAM13A, FAM162A, FBXW12, GADD45A, GJB1, GP5, GPX7, GSK3A, HDGFL3, HEG1,
HKDC1, HLA-B, HNRNPH3, HOXA2, HROB, HSD17B11, IGHM, IL13RA1, KIF14, KLHL21, LDLRAD4, LIPA, LYRM1, MAP2K5, MVB12B, MYRF, NOSIP, PTK2B, PUM2, RAB3GAP1, RHOV, RXYLT1, SH3BP5, STAT5B, ZNF586

Gene set: CPC009 PC3 6H-BRD-K83670234-10.0
